KCNQ4
Homo sapiens, Enrichr library LINCS L1000 CRISPR KO Consensus Sigs

Set type: genes differentially expressed after knockdown, knockout, mutation or overexpression of the named gene
Resource: https://maayanlab.cloud/sigcom-lincs/#/Download

Up-regulated or higher (246):
KRT16, CCNA2, MAGEA12, GLUD2, TMEM267, CCND1, ALB, ALDH5A1, TM4SF1, F2R, LMO4, DLK1, MSLN, HPR, KLK8, IGLL1, PHKG2, MUC16, OSMR, AHSG, MYB, IKBKE, AMIGO2, TMPRSS4, KRT13,
PLCB4, NPEPL1, EXOC5, EIF4G1, PPP4R3A, KANK2, PRRC2A, ID2, PRRG4, GMDS, CDC50A, WNT5A, C1S, RNPS1, CALD1, PSD3, SPRR1B, GLI2, HOXC6, ASF1B, GABRE, MAGEA3, SORL1, UBE2H, SMAD6,
KLK10, TM7SF2, PSME4, RAD23A, RHCG, CCN1, SINHCAF, PLIN3, SPRR2B, S100A2, SERPIND1, CLDN1, TGM1, RAB25, YEATS4, TICAM1, KRT7, TCF4, SCAMP1, MS4A3, PCYOX1, PBK, SERPINB3, MYO5C, TARBP1,
BCL6, PPP1R13B, AUTS2, EVPL, CDH11, IL7R, WT1, ZDHHC11, IL18, SPRR3, MUC5B, EML4, TMOD1, COMT, CD9, NEK2, FUT9, S100A14, SNAPC1, CLPX, TPM4, FOLR1, BIK, SLC12A2, SLPI,
ELANE, LEPROT, ERH, RAPGEF5, APOA2, PEG10, COL15A1, PLPPR1, DUSP9, APOA1, DEFB1, LY6D, ETS2, YAP1, GATA6, GTF2I, PI3, CHP1, KRAS, LRIG1, PEBP1, AK1, ENC1, HLF, GSTA1,
ODAM, FAT2, KIF20A, FGFR3, SPOCK2, CYB5B, EIF2S3, GPSM2, ELAVL1, MEIS2, UPK1B, ALDH3A1, COQ8A, SPTAN1, MAGEA6, SCARA3, MEIS1, CRISP3, BOP1, APLP2, SRC, RGS13, CYFIP1, HSPA4L, ZDHHC13,
COL4A5, COL10A1, ASCL1, SLC27A2, TMOD3, KLK11, F5, PLXNB1, ZSCAN31, PAH, GATA2, MAGEB2, TAF9B, HMGB1, PRTN3, FOXC1, LRP5, CEP76, IGFBP2, BCAT1, E2F2, POLD2, PASK, NFATC3, NPR1,
ANO1, MAP7, SCMH1, EMILIN1, MAL, ZNF467, IDE, AQP3, FERMT1, STAR, PTGES, ZNF185, IL1A, BCAM, SNTB1, BAG2, SULF1, CLU, PITX1, KLK7, AGT, CST6, MEX3D, EXPH5, HIP1,
SPRR1A, PAXIP1, CRCT1, PAWR, SCNN1A, TACSTD2, CEP55, INHBA, CLEC5A, CRLF1, UBE3C, SUPV3L1, NPIPA1, KRT6A, SMU1, SYNE2, KLK6, CLEC11A, GPHN, HS3ST1, EREG, MICAL2, CD82, PLAU, C7,
AOPEP, SPAG1, ATAD2, DHRS2, SDC2, AEBP1, CRIP2, SCEL, HDAC7, NR2F1, CRIP1, CHD4, BPIFA1, CFAP298, WASHC4, SMC1A, KIF14, KRT18, HP, RANBP9, ANTXR1

Down-regulated or lower (246):
ABCA5, ABHD6, ACOT9, ADA2, ADAMTS5, ADGRG2, ADM, AKR1C3, ANK2, ANXA5, AOC1, AP1S2, APOD, ARL4A, ARMCX1, ARMCX6, ASRGL1, ASS1, ATF3, ATF4, ATP11B, ATP1A2, AZGP1, BAG3, BAMBI,
BCL2A1, BDH2, BEX4, BRINP1, CA4, CASP10, CAV1, CBY1, CCNB1, CCNG2, CD300A, CD36, CD69, CD83, CDC16, CDC42EP3, CDH1, CDKN1A, CEACAM7, CEBPB, CELF2, CHAC1, CHRDL1, CHST2, CHSY1,
CIDEC, CLEC2B, CPVL, CRABP1, CRYAB, CTSK, CX3CR1, CXCL12, CXCL14, CXCL8, CYBA, CYTIP, DACH1, DCLK1, DCN, DENND5A, DHDDS, DHRS9, DMBT1, DNAJA3, DNAJC15, DNASE1L3, EDNRB, EFHC1, EGR2,
EGR3, EIF3F, EMP3, EPB41L3, FABP4, FABP7, FAM162A, FBLN1, FBLN2, FGR, FHL1, FKBP11, FKBP1B, FOSB, FRZB, FTH1, FXR1, G0S2, GALNT7, GBP1, GCC2, GIMAP6, GJA1, GNG11, GOLGA8H,
GPM6B, GPRC5B, GYPC, HDAC9, HPGD, HSPA2, HSPA6, HTATIP2, IDO1, IER5, IFI6, IFRD1, IFT27, IRF8, IRS2, ITGAM, ITIH5, IVNS1ABP, JARID2, JCHAIN, KCNJ16, KCNJ2, KCNN2, KDM3A, KLF4,
KYNU, LCP1, LGALS4, LPAR6, LPCAT1, LTF, LUM, LXN, LY96, LYN, MAF, MAFB, MAFF, MAN1C1, MAOA, MARCKS, METTL9, MGLL, MICAL1, MLPH, MME, MMP7, MRPS2, MS4A4A, MT1F,
MXRA5, NAMPT, NAV2, NEFH, NLGN4X, NPTX2, NPY1R, NRN1, NUDT4, OLFM4, P3H2, PADI2, PCDH9, PCNA, PFKFB3, PHC1, PHLDA2, PIP, PLA2G2A, PLAAT3, PLBD1, PLIN2, PLXNC1, POLR1D, POSTN,
PPP1R16B, PRKAR2B, PRR7, PTGER4, PYCARD, RAB8B, RCN1, RECK, RGS10, RIPOR2, RNASE6, RND3, ROBO1, RPS27L, RPS4Y1, RREB1, RTN2, S100A10, S100B, SALL2, SAMD4A, SAMM50, SAMSN1, SAR1A, SAT1,
SCD5, SCGB1D2, SCGB2A2, SELENOW, SEMA6A, SERPINB6, SERPINE2, SGK1, SLC26A3, SLC7A1, SMPDL3A, SNCA, SPINK4, SPON2, SRPX, SSPN, STK10, STOM, TBC1D4, TFF1, THYN1, TMC5, TMEM140, TMEM164, TMEM176A,
TMEM176B, TNFRSF1B, TNFRSF21, TOB2, TPST2, TRIP6, TSPAN13, TUBB2A, TUBB2B, UROD, VCL, VNN1, VPS37B, VWA5A, WSB1, ZBTB20, ZCCHC24, ZDHHC7, ZEB2, ZIC1, ZNF589
